Genes Up-Regulated In 4-Deoxypyridoxine Treated STHdhQ111 Vs Control GSE129143
Homo sapiens, Enrichr library HDSigDB Human 2021

Study: GSE129143
Set type: gene signatures collected for Huntington's disease research
Resource: https://www.hdinhd.org/

Genes (418):
ABRAXAS1, ACKR3, ACOT1, ACOT2, ACY3, ADAM8, AHCY, AHSA2P, AKR1B10, AKR1B15, AKR1E2, ANGPTL6, ANO1, ANP32A, ANP32CP, ANP32D, APRT, ARL2, ARL3, ASCC1, ASPNAT, ASS1, ATF3, ATP5F1C, AURKAIP1,
B2M, B4GALT4, BABAM2, BANF1, BCKDHB, BLVRB, BNIP1, BORCS8, BRD3OS, BTF3, C1R, CAMK2N2, CAVIN3, CCDC191, CCDC34, CCNI, CCT4, CD302, CD320, CD59, CD81, CDC16, CDC26, CDSN, CELF4,
CELSR2, CENPV, CHAC1, CHCHD4, CHCHD6, CHMP2A, CISD3, CLN6, CMSS1, CNIH2, CNPY2, COA3, COMMD3, COMMD6, COPG2, CPNE1, CPQ, CRYZL1, CSNK1E, CTSL, CTSO, CTSV, CUTC, DCPS, DCTPP1,
DDX50, DNAJC9, DNAL4, DTD1, DTD2, DYNC2LI1, DYNLT2B, EBAG9, EBPL, ECH1, ECI2, ECM1, EEF1AKMT4, EEF1B2, EEF1G, EEF2KMT, EGFL7, EIF3E, EIF3F, EIF3H, EIF3J, ELK3, EMP3, ENO3, EOLA1,
EOLA2, ERGIC3, ESD, EXTL1, FAHD1, FAM217B, FAM229B, FAM86B1, FAM86B2, FAR2, FAU, FBXO24, FBXO7, FETUB, FEZ1, FTH1, FXYD5, G6PC3, GAS5, GDF15, GGNBP2, GKAP1, GLT8D1, GSDME, GSTM1,
GSTM2, GSTM3, GSTM5, GSTP1, HAPLN4, HAUS1, HEMK1, HIBADH, HIBCH, HLA-DMB, HMGA1, HMGN3, HNRNPA1, HNRNPA1L2, HNRNPA1L3, HNRNPA3, HPF1, HSCB, HSD17B10, HSPA8, HSPB6, HSPE1, IFNAR2, IFT25, IFT57,
IFT81, IGBP1, IGBP1C, IGFBP7, IGIP, IL1RN, ING2, INO80B, INSYN1, JMJD8, KAT8, KCNAB3, KCNN4, KCNQ1OT1, KIZ, KRCC1, KRTCAP2, KXD1, LCK, LDHB, LLPH, LMO4, LUC7L3, LYPLAL1, LYRM2,
MALAT1, MALSU1, MCUB, METTL26, METTL9, MGLL, MGST2, MIF4GD, MKRN2, MMP19, MORF4L1, MPHOSPH8, MRFAP1, MRFAP1L1, MRPL14, MRPL27, MRPL30, MRPL40, MRPL53, MRPL57, MRPS15, MRPS16, MRPS35, MTERF1, MTERF4,
MTFR1L, MTHFS, MTRES1, MXI1, NAA10, NAAA, NACA, NAGA, NAT9, NENF, NFU1, NIT2, NME1-NME2, NME2, NME2P1, NME4, NOAZFP, NPDC1, NRADDP, NRM, NSA2, NSRP1, NTAN1, NTHL1, NUCB2,
NUDT18, NUDT9, NYAP1, OLA1, OLFM1, OXA1L, OXLD1, OXNAD1, PABPC1, PABPC3, PABPC4, PAOX, PARP11, PBX2, PCDHGC4, PCK2, PDGFA, PEMT, PEX13, PGAP2, PGLS, PHAX, PHPT1, PHYH, PIGP,
PIR, PLAAT3, POLD4, PPIB, PPIC, PPIG, PRDX3, PRDX6, PRKRA, PRL, PRPSAP2, PRXL2A, PSMG4, PTGES3L, PTP4A3, PYCR1, RAB18, RAB6B, RACK1, RAD51C, RAD9B, RALA, RAMP3, RCN2, RGS10,
RHOF, RILPL1, RING1, RIPK2, RNASE4, RNF130, RNF220, RP9, RPL10A, RPL14, RPL15, RPL17, RPL18, RPL19, RPL21, RPL22, RPL23, RPL23A, RPL24, RPL27A, RPL28, RPL29, RPL32, RPL36, RPL36A,
RPL36AL, RPL37, RPL4, RPL7A, RPL9, RPLP0, RPLP0P6, RPLP2, RPS10, RPS13, RPS14, RPS15, RPS15A, RPS16, RPS17, RPS18, RPS19, RPS20, RPS23, RPS25, RPS26, RPS26P11, RPS28, RPS4X, RPS5,
RPS6, RPS8, RPSA, RPSA2, RSPH3, RTRAF, SDF2, SDF2L1, SEC11C, SELENOM, SEPTIN6, SERPINB6, SERPINC1, SERPINF1, SGCE, SIVA1, SLC25A17, SLC25A28, SLC25A30, SLC25A4, SLC35D2, SLC44A2, SLC50A1, SLC7A11, SNAP47,
SNAPC5, SNHG5, SNHG6, SNRNP27, SNU13, SNX15, SNX21, SNX5, SPINT2, SQOR, SSR4, SSU72, ST3GAL6, STARD10, STARD5, STC2, SUCLG2, SVBP, SYNGR2, SYS1, TAFA5, TAGLN2, TAP1, TATDN1, TBC1D7,
TCN2, THOC7, TIPIN, TMBIM4, TMED1, TMEM106C, TMEM134, TMEM219, TMEM230, TMEM258, TMEM35B, TMEM9, TMSB4X, TOMM20, TOMM22, TPT1, TPT1P8, TPTEP2-CSNK1E, TRIB3, TSFM, TXNDC17, UBA52, UFSP2, UGT1A6, UNC119,
UTP3, VAMP5, VDAC1, VIM, VKORC1, VPS25, VPS37D, WASHC3, XRCC6, YAF2, ZC3H11A, ZC3H11B, ZC3H6, ZFAS1, ZFYVE19, ZNF791, ZRANB1, ZUP1
